Gene list: Anaplasmosis C0002797 human GSE2600 sample 21
Species: Homo sapiens
Database: Enrichr library Disease Perturbations from GEO
Study: GSE2600
Set type: genes differentially expressed in disease samples or models against controls
Resource: http://www.ncbi.nlm.nih.gov/geo/

Up-regulated or higher (227):
ACTB ACTG1 AHRR ALAS1 ARPP19 ATF4 ATP13A3 ATP5F1A ATP5F1B ATP5MG B2M BRD9 BTBD1 BZW1 CALM2 CARD8-AS1 CCT3 CCT5 CCT6A CCT7 CDC37 CEBPA CFL1 CLIC1 CMBL
COLCA1 CPNE2 CPSF7 CXXC5 CYP1B1 CYTL1 DCAF6 DDIT4 DDX39A DDX39B DDX5 DEFA3 DHCR24 DKC1 DNAJA1 DPM1 EEF1A1 EEF1A1P9 EEF1B2 EEF1G EI24 EIF2S2 EIF3B EIF3E EIF4A1
EIF4G2 EIF5 EMP3 ERH ETF1 FTH1 FTH1P5 FTL GAPDH GARS1 GATA2 GATD1 GBE1 GJA1 GOLGA8A GPX4 H2AZ1 H3-3B H3P6 HMGB1 HMGB3 HMOX1 HNRNPA1 HNRNPA1P10 HNRNPA2B1
HNRNPAB HNRNPH1 HNRNPM HSP90AA1 HSPA8 HSPD1 IARS1 IFITM3 IFNGR2 ITM2C KDELR1 KHDC4 KPNB1 LASP1 LBR LDHA LDHB LIG1 LOC727820 LPCAT1 LRRC37A2 MAFB MAGOH MAPK6 MAT2A
METRNL MIR1244-3 MKNK2 MOK MORF4L1 MPO MRFAP1 MRPL4 MSN MT-CO2 MT-ND4 MT-ND6 MTHFD2 MTPN MYADM MYBL2 NACA4P NBPF10 NBPF11 NBPF15 NDUFS5 NDUFS6 NEAT1 NFKBIA NME1
NOP56 NOP58 NPIPB5 NSUN2 ODC1 OPHN1 PAN3 PDIA6 PEBP1 PIK3CD PKD1P1 PKM POM121C PPAN PPIA PRDX1 PRG2 PRKCSH PRR13 PSAP PTMA PTMAP5 PTP4A2 PTPN7 QNG1
RAB38 RAB5IF RAN RCC2 RETREG3 RHOXF2B RNPS1 RPL11 RPL13A RPL14 RPL18AP3 RPL19 RPL22 RPL23 RPL23A RPL24 RPL27A RPL3 RPL36A RPL37A RPL38 RPL4 RPL41 RPL6 RPL7A
RPL8 RPLP0 RPN2 RPS13 RPS17 RPS2 RPS23 RPS27 RPS3A RPS4X RPS6 RPS7 RPS8 RPSA SACM1L SACS SARAF SEC31B SH3BGRL3 SHLD2 SLC20A1 SLC25A5 SLC27A2 SLC7A11 SLC7A5
SNRNP70 SPCS2P4 SRSF11 SRSF2 SRSF5 SRSF7 SRXN1 STARD7 STAU1 SUB1 TENT4A TFRC TIMP1 TMEM123 TMEM181 TRAC TRIM28 TUBA1B TUBA1C TUBB3 TXNRD1 VDAC2 WDR82 XK XPO1
YWHAB YWHAG

Down-regulated or lower (373):
COX5A, SERBP1, SSR2, BIN2, PTRHD1, C5orf34, NMI, XAGE1B, MRPS30, PFN1, STRA13, TNFRSF1A, STT3A, CDIPT, TMEM230, LOC100505937, HINT1, RPL34, SMIM19, PIK3AP1, UQCRC1, MRPL49, GNG5, NUSAP1, SRPRA,
PABPC3, ARHGEF6, ATP5ME, RAB10, TXNDC5, RPL39, GOLPH3, UQCR10, LINC00623, BOLA3, AMD1, PHB2, MYO1F, MT-ND2, CSNK2B, ATRAID, TALDO1, RFLNB, FASTKD3, DCAF12, DNTTIP2, BNIP3, NDUFA1, GLUL, CWC15,
TMEM14B, FAU, SH3BGRL, SF3B6, PFDN5, COMMD8, SRP9, NIFK, ECHS1, DYNLT1, IFITM1, HIGD2A, SKP2, NDUFA11, CTSC, MRPS27, SMDT1, HSD17B11, LYL1, SQOR, LYPLA1, LGALS1, DYNC1I2, SNRPD2, LOC100510649,
NUTF2, RPL27, H4C3, NDUFB9, POLR2J, MRPL10, IFITM2, YWHAE, COXFA4, NHP2, MRPS16, RBMX, SLC25A46, RAP1B, SNRPB, RBIS, RFXANK, RPL30, POLR1D, PSMA4, MT-CO3, TMEM126A, GTF2IP1, TMEM258, ADA,
ANXA6, ZFAS1, EIF2D, RCN2, RSL24D1, SLIRP, CYC1, RPL13AP6, ZNHIT3, EIF6, SNRPG, APEX1, NDUFA7, NME1-NME2, RPS29, UGP2, S100P, POMP, CCNB1IP1, GLB1, ZCCHC9, CCNG1, BCS1L, PARP4, ATP5PD,
SLC25A6, HMGN2, HEBP1, PPIB, NDUFV2, SRGN, CSTB, CS, COMMD6, PPA1, IER2, GSTO1, NDUFB10, NAXE, HAUS1, RNF181, LSM2, RPS19, TXNDC12, OSTC, PLP2, TPT1, PARK7, LOC440983, PDCD10,
GTSF1, CCNH, RPS26, EMC4, GMNN, UBL5, PSMA1, RPA3, GCSHP5, MIEN1, ATP5MJ, CMC1, NDUFB3, CAMLG, TNFAIP8, SNHG32, PAIP2, FOLR1, SLC39A10, COA6, NOA1, MS4A3, UCHL3, DDX1, EIF4B,
RTRAF, C12orf75, SEC61G, PSMG2, GOLGA8H, EIF1, PIGP, CD163L1, DAD1, HADHB, MT-ND3, AMZ2, RPL29, UBE2T, DPF2, MYC, ASS1, RPS15, SNHG8, ATP5PB, YARS2, POLR2G, PSME1, TMX1, CCT2,
IGBP1, C6orf62, NDUFA13, LAMTOR5, GTF3A, NELFE, SIGMAR1, UXT, HAX1, HAT1, SELENOS, AHCY, CSTA, AZU1, HADHA, CA2, LINC01088, GLUD1, MRPL42, NDUFA12, EIF3I, OLA1, MRPL36, LAP3, TYMS,
LOC100507328, CDK1, HMGCS1, DDOST, SF3B5, KGD4, MT-CO1, GDI2, RPL26L1, EGR1, CDKN3, CKS1B, EID1, COX8A, ATP5MC2, NDUFA3, MRPL14, CNOT7, E2F8, GTF2F2, MRPL3, PSMA6, TRIB3, EIF4EBP1, UFC1,
DYNLL1, ELOB, COX6C, C14orf119, EIF5A, CLK2, PCNA, PRIM1, EEF2, TBCA, TMED2, PPP1CC, GABARAPL2, PSMD14, DCK, HMGN3, COX6A1, UBE2S, C12orf57, PLAC8, NSA2, TOMM5, TOMM6, MRPS24, PET100,
ATP6V1F, KYAT3, RNASEH2A, RPL21, PTPRO, NDUFB4, SYPL1, SEC61B, LMNB1, OST4, CYBA, SNX3, CFAP20, UBA52, VPS29, SLBP, PPIL3, MIF, RPL35A, RPL36, RPL35, PSMB3, COX5B, MRPL37, TRIP13,
RHOA, CREG1, PSMD8, ATP5PF, ADM, ITGAE, ITM2B, COPS2, DCTN3, LSM3, PPP1CA, FAM216A, ZCCHC8, EIF3K, ATP5F1C, CIAO2A, COX7A2L, EIF2A, RPL31, PTTG1, PDCD6IP, METTL5, NDUFB5, PRDX4, EPB41L4A-AS1,
UQCRQ, CST7, KIF20A, ERP29, RPS27A, ADI1, CEP57, RNASE2, CCL5, SNHG6, VAMP7, PSME2, MYL6B, RPL9, IMPA1, UBE2E1, ENO1, QARS, METTL23, CKS2, MRPS21, NDUFA8, GOLGA8B, TPX2, OXA1L,
LSM7, RGS19, PPT1, NIPSNAP2, BSG, FAM162A, HDAC1, ATP5MF, HSD17B10, BASP1, NOP10, BRK1, VAMP8, SNHG16, TMEM97, BUB3, COCH, POLR2I, S100A4, BZW2, ATP5MK, LAMTOR1, NCOA4
